Gene set: CPC002 PC3 6H-geldanamycin-10.0
Species: Homo sapiens
Database: Enrichr library LINCS L1000 Chem Pert
Set type: genes differentially expressed after treatment with a drug or compound
Resource: https://clue.io/

Up-regulated or higher (60):
- RIMS2 (regulating synaptic membrane exocytosis 2)
- PHGDH (phosphoglycerate dehydrogenase)
- DLK2 (delta like non-canonical Notch ligand 2)
- GADD45A (growth arrest and DNA damage inducible alpha)
- HSP90B1 (heat shock protein 90 beta family member 1)
- PODXL (podocalyxin like)
- ERLIN1 (ER lipid raft associated 1)
- SRPK3 (SRSF protein kinase 3)
- MAN2B1 (mannosidase alpha class 2B member 1)
- HSPH1 (heat shock protein family H (Hsp110) member 1)
- ARHGEF3 (Rho guanine nucleotide exchange factor 3)
- GDI2 (GDP dissociation inhibitor 2)
- PTK2B (protein tyrosine kinase 2 beta)
- CDHR1 (cadherin related family member 1)
- SNAPC3 (small nuclear RNA activating complex polypeptide 3)
- SLC38A7 (solute carrier family 38 member 7)
- FRS3 (fibroblast growth factor receptor substrate 3)
- POLR3F (RNA polymerase III subunit F)
- DICER1 (dicer 1, ribonuclease III)
- SRGN (serglycin)
- SQLE (squalene epoxidase)
- AURKA (aurora kinase A)
- BBLN (bublin coiled coil protein)
- ASRGL1 (asparaginase and isoaspartyl peptidase 1)
- C5 (complement C5)
- RITA1 (RBPJ interacting and tubulin associated 1)
- PLS1 (plastin 1)
- PRX (periaxin)
- SRC (SRC proto-oncogene, non-receptor tyrosine kinase)
- SLC30A10 (solute carrier family 30 member 10)
- JUN (Jun proto-oncogene, AP-1 transcription factor subunit)
- NREP (neuronal regeneration related protein)
- EML3 (EMAP like 3)
- ACP1 (acid phosphatase 1)
- SPINK2 (serine peptidase inhibitor Kazal type 2)
- POP5 (POP5 ribonuclease P/MRP subunit)
- DUSP7 (dual specificity phosphatase 7)
- RPA2 (replication protein A2)
- BSPRY (B-box and SPRY domain containing)
- IGHM (immunoglobulin heavy constant mu)
- ABHD2 (abhydrolase domain containing 2, acylglycerol lipase)
- SIKE1 (suppressor of IKBKE 1)
- PLXNB1 (plexin B1)
- ASB6 (ankyrin repeat and SOCS box containing 6)
- RFX1 (regulatory factor X1)
- PLXDC1 (plexin domain containing 1)
- CDH3 (cadherin 3)
- PLSCR2 (phospholipid scramblase 2)
- HNRNPH2 (heterogeneous nuclear ribonucleoprotein H2)
- MVB12B (multivesicular body subunit 12B)
- CENPC (centromere protein C)
- EPN2 (epsin 2)
- SPPL2B (signal peptide peptidase like 2B)
- DSG2 (desmoglein 2)
- CCDC144A (coiled-coil domain containing 144A)
- HSD17B11 (hydroxysteroid 17-beta dehydrogenase 11)
- CNTN1 (contactin 1)
- MACF1 (microtubule actin crosslinking factor 1)
- SLC38A6 (solute carrier family 38 member 6)
- ZNF586 (zinc finger protein 586)

Down-regulated or lower (13):
GRM5 GATA1 LPGAT1 HUS1 CARMIL1 RAB3GAP2 ID4 PPIA EPHX2 ELK4 BAHCC1 NPR2 DSP
